Organism: Homo sapiens
Source: Enrichr library LINCS L1000 Chem Pert
Set type: genes differentially expressed after treatment with a drug or compound
Resource: https://clue.io/

Up-regulated or higher (112):
GAPDH ENSA AASS GHR ENDOU ZC3H7B KATNA1 AKT1 PLS1 DICER1 ARHGAP19 FLJ42627 B9D2 CLDN7 CEP76 KIF5C FOXG1 PPIL2 ERAL1 BAP1 APBA1 LOXL1 HSP90B1 IFT122 NKAPD1
PROM1 CYP4F11 PRCP ITGB5 CACNG5 GBX2 ABCA4 UBQLN2 EDDM3B SLC2A6 ABCF2 ASB4 PKP3 CTRB2 ADH5 BIRC2 ARHGAP22 COL1A1 ASIC2 APEH EPOR PTN APOE ERLIN1 TCP11L1
CACNG4 FAIM GTF2H3 CDKN2D CLN8 CCDC144A ACVR1 CCR9 PLCE1 SH3BP5 MELK ECH1 ATP2B1 CHRNA9 ZNF83 CLU MIA2 STIMATE ZWINT EDEM3 AMZ2 MPIG6B LYRM1 IQGAP1 CAPRIN1
SIRT3 ZNF821 GADD45B IGHM AMT MBNL2 HSD17B11 PAX4 AKR1B1 CREB1 TRIM13 ACSBG1 C11orf71 HSPH1 SYNGR3 CDHR1 EIF3M DPT INF2 CDH15 ATP6V0E1 VWA7 ZNF586 TLCD3A HNRNPA3
ADSL PDGFRA CPD CEP68 GPC1 OSGIN1 HERC6 SMC1A LDB1 PTK2B CCL25 GRN

Down-regulated or lower (157):
CAPN2 DAXX CD3G FYN IKBKE MBTPS1 CDHR5 PTK2 GRIN1 ARL1 CDH18 CHST3 DBP COA1 ERG28 ADAM5 GABRR2 ATP6V1D GUCA2B RETREG2 H2BC5 FRAT1 POU2F2 CMA1 CDC14A
ADGRE3 GTF2A1 ANXA5 CIAO3 FGF18 ELK4 IKBKB SGF29 LINC01565 GABBR1 SACK1E RECK SRC GPM6A AASDHPPT CNIH1 UTP25 JMJD6 GUCY1A2 OXCT1 GDI2 CLEC1B ILRUN MSH6 GATA3
GABRA5 GAS7 CCZ1 APAF1 CD4 ARHGEF7 CLEC16A LSR ALDOC CNOT7 EIF3H CACNG1 LPGAT1 ARAP2 GPR161 CD86 CAPNS1 FERMT2 STAT5B AGGF1 ASB1 DUSP7 PPP1R13B BAD CALY
ADGRB1 ACTB ZNF593 CHRNA4 HNRNPC EFCAB14 GGA1 ASTN1 OR7E19P RPN1 ATXN7L1 GNPAT CHRNG CD80 AMD1 ACTR5 MNAT1 KIAA0753 CRYAB ALDH9A1 GPD2 ANKHD1 GINS3 DSP ATP8B2
FBXO11 DEGS1 FUT2 CACNG2 SATB1 AGFG1 DUSP3 ZC2HC1C NFIL3 QTGAL NTRK2 LAGE3 CEACAM7 ZMYM2 CES3 CENPA BTN3A1 NR2E3 GPATCH3 CDKL5 CD84 EPB41L4B CASP10 EED POP4
ARSB AANAT ALDOA OPLAH CHD3 APBA2 CNOT4 FLAD1 ARL6IP4 GABRG2 ADD3 FOLH1 BAHD1 TIMM17B C2CD2 ATP9A CRYBB1 ANKRD2 KYAT3 ANKRD36BP2 ATP2A3 BCL6 ADCY1 CRB1 CDC16
EGFR CDC25A FUT9 CHIC2 GFI1B GRK3 KCNK15

Gene list: CPC007 MCF7 24H-BRD-K60870698-10.0
